# MAIP1

Organism: Homo sapiens
Source: CM4AI KOLF21J CRISPRi Gene Perturbation Atlas, Harmonizome

Up-regulated genes (197):
AANAT, ABCA13, ABCB11, ACSM4, ADAMDEC1, ADH1A, AIPL1, ALG9, ANGPTL8, ANKRD55, AP1M1, APOBEC1, ARHGAP15, ARL14EPL, ARL4C, ARRDC4, ATOH7, AVP, AWAT1, BDKRB2, BEX5, BIN2, BPIFB1, C1RL, C2orf80,
C4orf17, CAPN14, CAPN8, CARNS1, CBLN3, CD180, CD300A, CD69, CDC42BPG, CDCP2, CEBPA, CETP, CFAP107, CHRNA6, CHTF8, CLEC4D, CLXN, CNTF, COL20A1, COL27A1, CPZ, CRYBB3, CSAG2, CTDP1, CXCL13,
CYP3A4, DAPL1, DAW1, DBX1, DDC, DDX4, DEFA5, DLX3, DNAH12, DNAJC6, DQX1, DR1, EFNB1, EIF2B3, EIF4ENIF1, ELSPBP1, EPX, ERMN, FAM151A, FAM153A, FAM209A, FGF7, FIGLA, FKBP1C, FOXE3,
FOXN4, FSCN2, G0S2, GADL1, GALNT18, GALP, GC, GDF7, GJB3, GNGT2, GOLGA6A, GOLGA8K, GRIN1, HAPLN1, HAS1, HES5, ICAM2, IL4I1, INSYN1, KLK15, LCP2, LEMD1, LILRA4, LIMS3, LOC124901449,
LOC124906892, LST1, LY6H, LY6K, MAEL, MAJIN, MEIS1, MS4A4E, MTMR11, NEUROD4, NFIX, NFXL1, NOD2, NOL6, NPAP1, NTRK1, OLFM4, OR2J3, OSBPL3, PANX2, PAX7, PCDHGA2, PCDHGA3, PDE6A, PDHA1,
PHF20L1, PKP1, PLA2G4E, PPEF2, PPP1R3A, PRG4, PSMD13, PTPRC, RBM18, RECQL4, RGS9BP, RNASE11, RPP30, RSPO1, RTN1, RTP4, RUFY4, S100PBP, SDR16C5, SDS, SEBOX, SEC63, SEMA7A, SERPINB11, SH2D1A,
SH3TC1, SLC12A3, SLC17A8, SLC25A21, SLC25A42, SLC26A9, SLC4A1, SLC52A3, SLC6A20, SMIM40, SPEM1, SPINK13, SPMAP2L, ST18, ST6GALNAC2, STK33, STYXL2, SYT5, TAS2R41, TCAP, TCF21, TCF24, TECRL, TFAP2A, TIAM1,
TMEM132D, TMEM156, TMEM217, TMPRSS11F, TSSK1B, TTF2, UEVLD, USP14, USP26, VANGL1, VCX3A, VPS33B, WLS, XCL2, XCR1, ZCCHC12, ZCCHC8, ZEB2, ZGLP1, ZMYND12, ZNF396, ZNF526
